Organism: Homo sapiens
Source: Harmonizome dataset PerturbAtlas Signatures of Differentially Expressed Genes for Gene Perturbations
Set type: gene perturbation
Association: gene-gene perturbation associations by differential expression of gene A following perturbation of gene B
Measurement: gene expression by RNA-seq

Increased expression (60):
SUFU, GSTP1, LANCL1, PM20D1, RCAN1, PREX1, TXNRD1, GLDC, DNAJA4, ANXA6, ABCC11, VTCN1, ME1, NCEH1, SECISBP2L, GDI2, CTSZ, BLTP1, VPS13C, SPTSSB, GCC1, L1CAM, SHANK2, CA12, SLC25A13,
BCAS1, GPM6B, GJA5, MGAT4A, MICAL2, PEG10, SYT15, ZNF331, SEPTIN11, G3BP2, SLC9A2, HSPA8, SNX14, GPRIN2, PPT1, SEC24D, ERGIC1, SCARB2, DNAAF9, TM4SF1, ATP13A3, ITPR1, XBP1, HSPG2, HIP1,
SRP72, TBC1D9, PAICS, ASPH, CCND1, WDFY3, SLC5A3, ZNF800, IMPDH1, ARFGEF3

Decreased expression (100):
IGFBP5, COL5A2, EYA2, FN1, THBS1, AQP3, ITGB6, S100A4, TMPRSS4, TGFBR1, KRT15, PTK7, CTNND2, GLYATL2, ALDH2, S100A6, DTX4, PLTP, PMEPA1, ATP11A, KRT9, SLC44A4, NPR3, ZNF703, LCP1,
MCF2L, B4GALNT4, TRIP6, BCL7A, DDIT4, CYBA, MARCKSL1, UNC5B, EGR1, LAMB1, BMF, WNT5A, GPC6, DNAJC15, ALDH1A1, KRT81, ACTA1, LGALS1, LAPTM4B, ADGRF1, ANP32E, SLC25A4, GATA3, GPRC5A, MYL6,
CDKN2B, QSOX1, MT2A, SAMD11, PPP1R1B, DLX1, RPL21, CRABP2, HMGB1, COL5A1, PTMS, AGAP3, STAT6, SOX4, SYT8, NRK, MYL9, PRSS23, PFKP, CEACAM6, AP2M1, OLFM4, FREM2, AIF1L, NBL1,
KCTD12, DCLK2, SLC5A8, HSPB1, MUC1, ACTN4, PKIA, SERPINE1, RASAL1, MXRA5, SLC6A9, IVL, SMARCD2, BMP7, GPRC5B, SNRPD2, ERF, ITM2B, TJP3, FBXO32, NVL, ZHX2, UNC5A, PACSIN1, PKP1

Gene set: Perturb_2818_OE_SUFU_SRP346101
OE perturbation targeting SUFU in breast cancer epithelial cells SKBR3 cell (Study accession: SRP346101) (PerturbAtlas)
